Signature: SP600125
Species: Homo sapiens
Database: PTMsigDB
Category: sites that change under a drug in P100 assays

Proteins with sites that go up (66):
- ACIN1 (apoptotic chromatin condensation inducer 1): S561 up
- ARHGAP23 (Rho GTPase activating protein 23): S423 up
- ARHGAP35 (Rho GTPase activating protein 35): S1179 up
- ARHGEF16 (Rho guanine nucleotide exchange factor 16): S191 up
- C9orf78 (chromosome 9 open reading frame 78): T253 up
- CAP1 (cyclase associated actin cytoskeleton regulatory protein 1): S308 up
- CARHSP1 (calcium regulated heat stable protein 1): S30 up
- CDK17 (cyclin dependent kinase 17): S180 up
- CFL2 (cofilin 2): S3 up
- CIC (capicua transcriptional repressor): S739 up
- CRACDL (CRACD like): T837 up
- CTTN (cortactin): S418 up
- DAB2IP (DAB2 interacting protein): S978 up
- DPYSL2 (dihydropyrimidinase like 2): T509 up
- EDC4 (enhancer of mRNA decapping 4): S729 up
- EIF2A (eukaryotic translation initiation factor 2A): S506 up
- EIF4G1 (eukaryotic translation initiation factor 4 gamma 1): S1145 up; S1185 up; S1187 up
- GEMIN7 (gem nuclear organelle associated protein 7): T3 up
- GFPT1 (glutamine--fructose-6-phosphate transaminase 1): S261 up
- GTF2F1 (general transcription factor IIF subunit 1): T389 up
- HMGA1 (high mobility group AT-hook 1): S44 up; S6 up
- HNRNPM (heterogeneous nuclear ribonucleoprotein M): S618 up
- INF2 (inverted formin 2): S359 up
- IRF2BP2 (interferon regulatory factor 2 binding protein 2): S457 up
- KHSRP (KH-type splicing regulatory protein): S274 up
- KLF13 (KLF transcription factor 13): S162 up
- LARP1 (La ribonucleoprotein 1, translational regulator): S554 up
- LATS1 (large tumor suppressor kinase 1): S613 up
- LIN54 (lin-54 DREAM MuvB core complex component): S310 up
- LMNB1 (lamin B1): S391 up
- LUC7L2 (LUC7 like 2, pre-mRNA splicing factor): S347 up
- MAP1S (microtubule associated protein 1S): S582 up
- MAPK3 (mitogen-activated protein kinase 3): Y204 up
- MARCKSL1 (MARCKS like 1): S36 up
- MED1 (mediator complex subunit 1): T1051 up
- METTL3 (methyltransferase 3, N6-adenosine-methyltransferase complex catalytic subunit): S243 up
- MISP (mitotic spindle positioning): S394 up
- MVB12B (multivesicular body subunit 12B): S309 up
- NCBP1 (nuclear cap binding protein subunit 1): S22 up
- NFIX (nuclear factor I X): S265 up
- NOLC1 (nucleolar and coiled-body phosphoprotein 1): S698 up
- NUP50 (nucleoporin 50): S221 up
- NUP93 (nucleoporin 93): T766 up
- PATL1 (PAT1 homolog 1, processing body mRNA decay factor): S179 up
- PDLIM7 (PDZ and LIM domain 7): T251 up
- PPIG (peptidylprolyl isomerase G): S356 up
- PROB1 (proline rich basic protein 1): S855 up
- RPL12 (ribosomal protein L12): S38 up
- RPL23A (ribosomal protein L23a): T42 up
- RPLP1 (ribosomal protein lateral stalk subunit P1): S104 up
- RPS3 (ribosomal protein S3): T220 up
- RPS8 (ribosomal protein S8): T130 up
- SIPA1 (signal-induced proliferation-associated 1): S67 up
- SLIRP (SRA stem-loop interacting RNA binding protein): S15 up
- SLTM (SAFB like transcription modulator): S1002 up
- SMARCA5 (SNF2 related chromatin remodeling ATPase 5): S116 up
- SPHK2 (sphingosine kinase 2): S387 up
- TK1 (thymidine kinase 1): S13 up
- TOP2A (DNA topoisomerase II alpha): S4 up
- TP53 (tumor protein p53): S392 up
- TPD52L2 (TPD52 like 2): S166 up
- TRPS1 (transcriptional repressor GATA binding 1): T826 up
- XRN2 (5'-3' exoribonuclease 2): S678 up
- ZFC3H1 (zinc finger C3H1-type containing): S949 up
- ZMYND8 (zinc finger MYND-type containing 8): S425 up
- ZNF740 (zinc finger protein 740): S44 up

Proteins with sites that go down (74):
- ABI1 (abl interactor 1): S225 down
- ADD3 (adducin 3): S402 down
- AFDN (afadin, adherens junction formation factor): S1799 down
- AFF4 (ALF transcription elongation factor 4): S814 down
- AHNAK (AHNAK nucleoprotein): S135 down
- AKAP12 (A-kinase anchoring protein 12): S514 down
- AKIRIN1 (akirin 1): S22 down
- AKT1S1 (AKT1 substrate 1): T246 down
- BAD (BCL2 associated agonist of cell death): S99 down
- BAG6 (BAG cochaperone 6): S973 down
- BCLAF1 (BCL2 associated transcription factor 1): S268 down
- CAMK2G (calcium/calmodulin dependent protein kinase II gamma): T287 down
- CASC3 (CASC3 exon junction complex subunit): S148 down
- CEP131 (centrosomal protein 131): S78 down
- CEP170 (centrosomal protein 170): S359 down
- CHAF1A (chromatin assembly factor 1 subunit A): T259 down
- CTR9 (CTR9 component of Paf1/RNA polymerase II complex): S970 down
- DBNL (drebrin like): T291 down
- DEPDC5 (DEP domain containing 5, GATOR1 subcomplex subunit): S579 down
- DNTTIP1 (deoxynucleotidyltransferase terminal interacting protein 1): S161 down
- DOCK7 (dedicator of cytokinesis 7): S929 down
- DSN1 (DSN1 component of MIS12 kinetochore complex): S58 down
- EIF4EBP1 (eukaryotic translation initiation factor 4E binding protein 1): S65 down
- ELF1 (E74 like ETS transcription factor 1): S187 down
- EPB41L2 (erythrocyte membrane protein band 4.1 like 2): S598 down; S87 down
- FOXK1 (forkhead box K1): S445 down
- GLYR1 (glyoxylate reductase 1 homolog): S130 down
- GRB10 (growth factor receptor bound protein 10): S476 down
- HDGFL2 (HDGF like 2): S652 down
- ITPRID2 (ITPR interacting domain containing 2): T1140 down
- IWS1 (interacts with SUPT6H, CTD assembly factor 1): S720 down
- KIF20A (kinesin family member 20A): S878 down
- KPNA6 (karyopherin subunit alpha 6): S6 down
- MCM6 (minichromosome maintenance complex component 6): S13 down
- MEPCE (methylphosphate capping enzyme): T213 down
- MKI67 (marker of proliferation Ki-67): S357 down
- MLF2 (myeloid leukemia factor 2): S238 down
- MLLT3 (MLLT3 super elongation complex subunit): S483 down
- NCOA7 (nuclear receptor coactivator 7): S89 down
- NDRG1 (N-myc downstream regulated 1): S330 down
- NDUFV3 (NADH:ubiquinone oxidoreductase subunit V3): S105 down
- NUMB (NUMB endocytic adaptor protein): S295 down
- NUP160 (nucleoporin 160): S1157 down
- ORC2 (origin recognition complex subunit 2): T226 down
- PCF11 (PCF11 cleavage and polyadenylation factor subunit): S777 down
- PHC3 (polyhomeotic homolog 3): S842 down
- PHLDB2 (pleckstrin homology like domain family B member 2): S212 down
- PIKFYVE (phosphoinositide kinase, FYVE-type zinc finger containing): S88 down
- PPFIBP1 (PPFIB scaffold protein 1): S532 down
- RBM15B (RNA binding motif protein 15B): S267 down
- RBMX (RNA binding motif protein X-linked): S208 down
- REXO4 (RNA exonuclease 4): S15 down
- RPRD1B (regulation of nuclear pre-mRNA domain containing 1B): S134 down
- RPRD2 (regulation of nuclear pre-mRNA domain containing 2): T723 down
- SEPTIN7 (septin 7): T426 down
- SF3B1 (splicing factor 3b subunit 1): S194 down; T223 down; T326 down
- SH3GL1 (SH3 domain containing GRB2 like 1, endophilin A2): S288 down
- SRRM1 (serine and arginine repetitive matrix 1): S450 down
- SRRM2 (serine/arginine repetitive matrix 2): S295 down; S297 down; S876 down; S2123 down
- SRSF11 (serine and arginine rich splicing factor 11): S449 down
- STK10 (serine/threonine kinase 10): S454 down
- SUPT5H (SPT5 homolog, DSIF elongation factor subunit): S666 down
- TCOF1 (treacle ribosome biogenesis factor 1): S1378 down
- THRAP3 (thyroid hormone receptor associated protein 3): S408 down
- TJP1 (tight junction protein 1): S1545 down
- TNS3 (tensin 3): T632 down
- UFD1 (ubiquitin recognition factor in ER associated degradation 1): S299 down
- VASH2 (vasohibin 2): S302 down
- WAC (WW domain containing adaptor with coiled-coil): S64 down
- WIPF1 (WAS/WASL interacting protein family member 1): T398 down
- ZC3H11A (zinc finger CCCH-type containing 11A): S132 down
- ZC3H12C (zinc finger CCCH-type containing 12C): S123 down
- ZC3H18 (zinc finger CCCH-type containing 18): S487 down
- ZC3H4 (zinc finger CCCH-type containing 4): S1275 down

Proteins with sites that go both ways (4):
- RRP15 (ribosomal RNA processing 15 homolog): T104 up; T19 down
- PHLDB1 (pleckstrin homology like domain family B member 1): S461 down; S563 up
- BAG3 (BAG cochaperone 3): S173 up; S279 up; T406 down
- LMNA (lamin A/C): S22 down; S636 up
